Organism: Homo sapiens
Source: Enrichr library LINCS L1000 Chem Pert Consensus Sigs
Set type: genes differentially expressed after treatment with a drug or compound
Resource: https://maayanlab.cloud/sigcom-lincs/#/Download

Up-regulated or higher (245):
ID3, CREB1, COL4A5, ADAMDEC1, CDC25B, GZMH, GZMA, MLF1, IFRD2, DNAJA3, OLFM4, MRPS16, CYP26B1, RBM38, UBAC1, SMC2, HBD, FGL2, DEFA5, MTPAP, IPO13, SCGB2A1, NRN1, LEF1, KLHDC3,
CDS1, GZMK, CCNA2, MAPK1, CD40, CDKN3, SLC12A2, TSPAN8, CSF2RB, VSNL1, MMP12, LCK, MAGEA6, ITGAE, GSPT1, ADORA2B, ODC1, MMP9, KMO, PDE8B, CENPE, SUV39H1, PNO1, PAK1IP1, NETO2,
KCNJ2, SOD2, CDC20, KANK1, CXCL9, KIF2C, AQP3, CD52, POLR2I, AKAP9, PTGS1, IL7R, STK39, PHACTR2, KIF4A, ABITRAM, POMZP3, PRF1, CEACAM5, CLIC2, COL4A6, GUCY1A1, FAM162A, MSMB, POMGNT1,
CCL19, DEK, DOLPP1, PRKD3, DES, CRISP3, PEX11B, HDGF, ALG6, A2M, FOXF2, UGT2B17, DHDDS, TRAF3, CCL11, ELP5, PLBD1, BLNK, FOXF1, IDO1, MAP3K5, KIF5B, PLN, GBP1, IGF2BP3,
LTB, KIF20A, KRT13, COPS3, COL1A2, ARNT2, PIP5K1B, RXRA, PRAME, KLRB1, EMC3, CENPF, PLA2G12A, POLE3, MANSC1, LYZ, MAP7, SLC2A1, HMGCS2, KLRK1, LTF, RPS4Y1, PLA2G7, NUP155, CLCA2,
RNF130, PFN2, MAGEA3, GINS1, OAZ3, KYNU, CDC25A, FCER1A, LGR5, GMDS, PPP3CA, SERPINI1, ACTG2, TCIM, SLC19A1, MYLK, SNRNP40, CXCL10, RPIA, RARRES1, GALNT7, SIDT2, QPCT, PCP4, TAF5,
GTSE1, SLAMF8, PTTG1, DIPK1A, TCF4, SRSF7, TMEM158, PIAS2, CLCA1, S100A8, USP7, PRKAR2B, NKX3-1, CD8A, MAP9, AGL, ITPRID2, CCL5, CCL8, JCHAIN, POLR3B, PRC1, POLE2, MRPS35, CA2,
ID1, NELFCD, LMNB2, DEGS1, DLGAP5, XK, WNT5A, PPT1, FCGBP, SLC4A4, SOBP, HMBS, FABP1, CNPY3, NMU, CSRP1, PRPF4, CD44, VANGL1, PRR15L, CAST, RTN1, RAB25, KIF15, PPP2R3C,
SFRP1, STEAP1, GRAMD1C, HOPX, CA11, CTPS1, CCL2, LMO2, REEP1, TRIM14, FAM234B, AMD1, MYBL1, MSRA, B9D1, KLK2, PEX11A, TOR1A, KCNMB1, CCNB2, CD9, ALDH9A1, GSAP, EIF1AY, SH3BGRL,
HMG20B, TENT5C, BASP1, CXCL11, CNN1, TMEM168, NUDT4, GNAS, THAP12, WDR7, GSTM3, BEX3, IGSF6, EXOSC2, GZMB, KLHL27, GCLC, MICAL2, FXYD3, SLC11A2

Down-regulated or lower (246):
EGR3, FBXL12, PMAIP1, BHMT2, ZNF217, BAALC, ACSL1, PELI1, IGF1, HTR2B, MFAP5, NCOR2, BGN, WIPI1, TLR4, HLA-B, PLAAT3, ABHD4, RARRES2, RAB9A, AKR1C2, MAMLD1, RPS27L, HERPUD1, CTSA,
OXA1L, SFTPB, CD55, BSG, SNAPC1, BCL6, EDNRB, LDLR, PCOLCE2, DCPH1, IDI1, DDX42, LRRC32, GPX7, SLC25A6, PLIN2, BCAT1, ADGRL2, TCFL5, APOE, G0S2, IKZF1, GAB2, LBP, RRAGD,
VPS35, CTH, MYO1B, NSDHL, SERPINB1, TWIST1, VDAC1, OPHN1, TRAM1, CES1, GNAI1, S100A11, CRIP1, DCLK1, ADAM12, MCL1, FBXO2, ELN, PTN, PRDX2, ETNPPL, VASH2, AEBP1, DLK1, C1QTNF3,
VAT1, EPS8L2, AKR1C3, AKR1C1, EGR1, SDC4, SQSTM1, RRAGC, ATP6V1G1, PTGIS, UCP2, ZNF423, ZBTB18, CDKN1A, TNFRSF10B, ENOPH1, GAS6, THBS1, SPON1, HLA-C, DNAJB6, RTN2, RAB11FIP1, FKBP5, KRT7,
TPP1, LGALS3BP, LPIN1, UPP1, LMCD1, LRRN3, STMN2, DEFB1, RBPMS, DDIT4, SCD, DEPTOR, PKM, NPTX2, CXCL5, ACAT1, MX1, THBS4, SPP1, ADA2, LAMA2, CCN2, RB1, RBBP8, COMP,
LSM5, PRELP, TRIM22, RHOB, AKAP12, FNDC3B, MAP1LC3B, DHCR7, CAVIN3, CEMIP, SFRP4, HERC5, IL1A, CCN1, TSC22D3, PTX3, MET, SELENOP, TXNIP, EEF1A2, JAM2, UBE2B, NHERF1, ACTB, DDIT3,
PFKFB3, CYP11A1, TGFB3, SOX4, HLA-F, TSPAN3, HES1, SC5D, ALOX5AP, CLDN10, EEF1D, ZFAND5, CLEC3B, ACOT9, CHGB, RABGGTB, PHLDA1, CCNA1, CLU, IGF1R, THBD, VCAN, PSMB8, SNX7, KLF6,
THBS2, MTUS1, PER1, SPINK1, INSIG1, SARAF, IFI27, KLF2, INSR, COL14A1, CHRDL1, PDZK1, ANK2, RCBTB2, PPIB, ASCL1, CHEK1, ACD, LPCAT1, INHBA, PELO, SLC75A1, CCN5, ITPR3, BHLHE40,
EZR, HTATIP2, STAR, ACKR3, MID1IP1, ADH1B, TXNDC9, FHL2, GPER1, IL6, RBP4, KLF7, NNMT, NPC1, GADD45B, ARHGAP29, ADIPOQ, CFI, FOSL2, INHBB, CRISPLD2, TNIP1, CCNG2, PPARG, TUBB2B,
ZEB2, DNAJB9, DEPP1, ENPP1, ATF4, PRKCH, RBP1, IL1R1, VWF, ADIRF, NFIL3, ISLR, AGT, LAMP5, HMOX1, OLFML2B, CD36, DHCR24, HSPA9, PCK1, CANX

Gene set: ML-161
